# CRCGN016_MCF10A.TP53.M_24H:L10

Organism: Homo sapiens
Source: Harmonizome dataset Carcinogenome Chemical Perturbation Carcinogenicity Signatures
Set type: small molecule perturbation
Association: gene-small molecule perturbation associations by differential expression of gene following small molecule perturbation
Measurement: gene expression by L1000 assay

disulfiram 99.8 um perturbation at 24 h in MCF10A.TP53.M (Carcinogenome)

Increased expression (1000):
CEMIP2, KIT, ID2, FOS, HMOX1, CADM1, EGR1, ALDOC, GADD45B, NUP93, WIF1, HSPA1A, DYRK3, PMAIP1, RBM6, TBPL1, TRIB1, SNAI1, MAPKAPK5, SLC35B1, IFNG, INPP4B, EIF5A2, ANGPT2, BDH1,
RGS2, COMP, JMJD6, E2F2, HSPA6, HOXA3, MRPL18, TUBB6, PFKFB3, MSX2, SAMD4B, ZNF324B, CASP2, ADRM1, SH2D2A, DNASE2B, GJD3, ST3GAL5, HYAL4, IL19, LGMN, ID3, PPY, CA6, RNASE7,
CSTF2, BMP8B, HSPA1B, FBXO24, SYNGR4, PRRX1, GADD45G, IL2, CBLN1, UBQLN3, DLX5, MYO19, SMR3A, CRELD2, WDR62, ESM1, H2BC3, DNMT3A, ZSCAN5A, PPP1R15A, SNCA, HERPUD1, DKK4, PTPN21, DOT1L,
DLX2, PRMT8, TIMP2, SMAD9, BZW2, IBSP, PCDHA9, SKIL, LAP3, BAMBI, LCN1, CCL3L3, ARC, GNRH2, KLF8, DNAJB1, MMP9, ZNF385D, H3-4, PDHA2, MOK, PTPN1, KATNB1, TWIST1, SIRPA,
CEP131, CCDC134, CRISP2, NHLH1, CCL1, POP7, SMU1, KIF26B, SLC5A4, LDHAL6B, ASB7, GRB10, PDLIM1, BRSK2, NPHP1, CAB39L, SOX14, PDPN, SMIM40, SPHK1, PHEX, KCNV2, AANAT, LFNG, HSPA1L,
USH2A, SNAP25, FOXH1, GPR85, CRYBA4, KRT36, KIR2DL4, ALAS1, BTG4, PPP4R4, GABRQ, IL1B, GINS3, CHST11, PRAMEF13, IFT56, IL3, GOLGA6B, GALR2, HRC, HTATSF1, CRB1, DCHS1, CNGA3, HTR1A,
SLC16A8, BFSP1, GATA4, ADAM11, YOD1, GRIN2C, MLNR, OR2C1, RBMXL2, PAF1, CBL, BGN, STX2, CBARP, WDR4, SGF29, CDC25A, RAB40C, GPR50, KRT86, SOCS4, LPO, SUV39H2, HDAC11, TNFSF14,
TMSB15B, BRDT, IL4, EFCAB6, RXFP3, ACTL8, TRDN, ZNF10, GPRC5D, USB1, PRH1, KDM4D, POGLUT2, ITGB3, ZP2, NRP2, CCDC70, LYZ, ABHD6, KANK3, GRIA1, NPIPA6, INCENP, PPM1E, ST8SIA2,
CRISP3, JCAD, MMP11, FOXL1, IL13, TESK1, TEX28, SH2B3, HIC1, IL22, ALOXE3, OR51E2, ATAD5, RRH, ZNF549, MIMS2, ANKRD7, STON1-GTF2A1L, SCN4A, SP4, CAPN11, ICAM5, KIAA1549L, TDRD1, ZNF235,
WDR46, EYA3, PCDHGA11, B3GALT1, FGF8, H2AC4, LONRF3, CDKN2AIP, RBM22, THAP9, WDR25, FGF20, ACR, CTNNBL1, NUDT11, CREM, CABP5, IL9, SLC6A5, TAF12, ETV3, GP6, GRIA4, H2BC11, AMBN,
DLX4, HIVEP3, GPR63, CDIP1, PAX7, CEBPE, MYCT1, LYZL6, MEF2C, KCTD15, CACNA1S, PELI1, LALBA, APLP1, SLC38A12, H2AP, NFATC4, GLRX2, CPLANE2, OR1G1, ATXN3L, LRRC3, ANGPTL2, DCC, MAGIX,
JHY, RGSL1, FZD8, PIK3CA, UBE2C, SLC9A2, MYCN, LMX1B, RXRG, H2AC7, FAM50B, PMCH, TSBP1, LUZP4, ZNF343, KIR3DL1, ALKBH1, HLA-DRA, IL20RA, MC5R, TMEM143, POPDC2, BAG3, GPR75, CLDN14,
FOSB, H2BC9, ZNF550, DYNC1I1, SH2D3C, SHCBP1L, ONECUT2, SLC14A2, MYH7, NTN3, ACTL7B, KERA, SMR3B, PPP1R3A, PARVB, TRAIP, MCHR1, PCDHB6, ZNF471, SMYD3, STMN3, H3C7, H2BC15, EXOC6B, DNAJA4,
GK2, PACC1, ACTN3, CDKL5, PROP1, ADAM29, MYOZ3, PSMC3IP, CEP41, LOC102725023, TPM1, NTN1, TRPC5, KLHL11, BMP6, ATP1B4, BRD7, SPATA31C1, PCDHB12, ARHGEF15, IL10, APOBEC3F, KCNA2, MYBL2, KCNG2,
THRB, RGS16, KITLG, GNL1, RAMP1, TAGLN3, SSTR1, NRDE2, DRD4, FOXD3, SLC1A6, TSSK2, RND2, TGFB1I1, TEDC2, RAVER2, NHERF4, PPP1R2C, H2BC17, GJA3, AP4E1, ALOX12B, PSMD2, IL5, COL5A3,
GRID2, PTHLH, MLLT1, ARR3, UBE2O, TEX12, EDN2, ZNF821, CEP97, DUSP28, SCGB2A2, GJC2, SLC9A3, NTRK1, CHRNB4, CA5B, COLQ, FOXC2, TAF1A, GNG13, TEX15, PSMD9, RFX3, IER2, NECTIN4,
ADAM2, ANKRD37, AIPL1, TFF2, ADM, SPTBN4, HTR1B, LAMP5, ACTR5, BPY2B, CBX8, SCGN, RUSC2, RORB, TDRKH, ARHGEF26, ZNF227, SYT1, NOX3, ZNF34, CACNA1F, MYBPC2, UTS2, IL2RA, TF,
PAX3, KIR2DS2, KCNJ6, APOL5, TNFSF11, CYSLTR1, NPBWR2, GRM4, CHRNA10, GATA2, CACNA1H, NIPSNAP3B, MAF, LRTM1, TIE1, PDE7B, SETD6, LIN28A, BMP8A, EIF2B2, THSD1, EBNA1BP2, CERK, TSSK1B, LGALS14,
PGK2, NCR1, GRPR, GRIN2D, GFM1, FRK, FOXN1, CRYBB1, BRAF, ZFR2, TLX2, NR4A1, ZBTB17, ZNF473, TREX2, PODXL2, IER5, FGF5, RAB30, TTLL7, CACNA1C, CHRM5, DCUN1D4, OR1A2, POU4F3,
NPVF, TSPO2, ZNF141, FOXD2, HOXB8, KRT83, VRTN, LRIT1, DNAAF8, ZBTB33, IRGC, DLX6, UNC5B, IMPG1, TDRD3, KIF25, IFRD1, NR5A2, SBSPON, IL17F, NUDT9, MYH7B, PLA2G2F, PEX11A, H1-3,
TNP2, H4C15, GPR176, ZNF365, CRMP1, RGS11, MYH15, AKAP3, HTR3B, DRD3, ABHD17B, CNTN5, GLT8D2, IFNA8, MMP25, KLF1, DRC3, LCOR, ATP8B3, CCL4, MTNAP1, RTF2, FNDC11, ZCCHC4, ZNF221,
KCNIP1, CNTFR, LOC124900193, LIN37, TRIM49B, KATNA1, DNAJB4, MTAP, KCNK12, IFNW1, ERVMER34-1, SCRT1, MACO1, FGF3, IFNA16, RND1, DGKE, AEBP1, OR7A10, SHOX, PLA2G2E, SLC25A30, CXCL2, STIMATE, GHSR,
GRIK3, ST8SIA3, CYLC2, HHEX, C6orf89, LOC107987462, SCIN, TBXA2R, GTPBP1, MATN4, TCP11, BMX, ZXDB, MEPE, TLR4, EOGT, CYTH2, GUSB, PGR, HTN3, KCNAB3, CASS4, LOXL2, S100A5, FSHR,
INSM1, OMP, CCKAR, RLBP1, GPR4, MYL3, PSORS1C1, SLC1A4, EN1, AMHR2, ITGB7, MYH1, STATH, CRYBA1, ZNF287, HTR1D, ZNF654, ENPP1, MORC1, RPGRIP1L, CNOT4, CDK17, DPYSL3, ZNF157, ADPRH,
FICD, GABRG3, GJB4, SNAPC2, CLCN2, ARL14, NANOG, RDH8, UCMA, LGALS12, TIGD6, MID2, HOXC5, GUCY2F, NHLH2, PCDHB11, STEAP1B, DKKL1, FAM13C, TULP2, PTCD1, YTHDF1, KIF17, ZNF280A, DIPK2B,
RFPL1, CNTN2, SH3BP5, TBCCD1, DHRS2, FASLG, NMUR1, TMEM156, LOC124907012, VSTM4, NHLRC1, RTEL1, INSL6, FNDC8, ZPBP, TESC, AVPR1B, NRL, IFNA7, RPS6KA6, ZNF81, CALHM2, HYI, TBX3, NAB2,
DDX4, NEU3, NTNG2, GRAPL, SPATA17, GPR21, GAD1, KIAA0040, CAVIN1, TACR3, FHL2, SPIN2A, MAPK7, OR2J2, CNTNAP3B, MN1, EMILIN1, CDH20, DLGAP4, BMP15, EDN1, CCRL2, CDKL1, EMSY, CYP27B1,
MGAM2, LIMK1, ADAMTS20, COPZ2, OR2W1, ARMCX5-GPRASP2, GPR3, CCDC144A, GLRA3, PAFAH2, HYOU1, SPATA31A3, IQSEC2, KIF5C, PRKACG, KIAA0408, ACTL6B, STMN4, PHAF1, SPAG6, TRIM49D2, CST5, TAS2R3, DAND5, NEUROG1,
LRCH1, INHBC, CNMD, HROB, MYLK3, OVOL3, CAVIN3, BTNL2, MUC7, RPL3L, IFNA2, LSM14B, EGR4, LOC100996750, SPMAP2, RHCE, TACR2, PWWP3A, TRIM36, EPN3, MAST2, TRHR, PRM2, GBX2, CHRNE,
TFDP3, PRTN3, MIER2, CORIN, ACSBG2, DGKG, MYL9, CSN1S1, CYLC1, TAAR2, FAM76A, SCN1B, MAGEB3, HEYL, ELL, SLC6A7, RNF122, PODNL1, PRKG1, MFAP3L, WNT6, KIR2DL5A, DOP1B, USP29, POU3F3,
APBB1, EFNA2, SARM1, ZNF391, ADAMTS12, OR1D2, GSC2, FOXL2, PRDM10, MAPK8, EXD3, OR5I1, SALL1, GID4, CTAGE1, ZNF8, TMPRSS6, AGR2, POC1B-GALNT4, PRDM9, GABRB2, LPXN, DKK2, SCG3, TRPC7,
TNFRSF4, CPA2, AIRE, GLRA1, PDE6H, CITED2, CHRNA6, ASCL2, KIF24, SPTLC3, ELOA2, NMBR, GRK4, PCDHB1, ZIC3, THUMPD2, SLC7A2, ZNF225, CLDN17, NLE1, POU6F1, TNFAIP8L2-SCNM1, QPCTL, TAS2R8, MTA2,
ZNF674, NRXN1, BMP3, KIFC3, SPATA6L, H4C7, SAMD14, SPAM1, PLAC1, INHBA, GCM2, ALX4, MMP24, XCR1, GABPB1, PDE11A, RUNDC3A, CYSLTR2, EGR3, MAGEC3, STXBP6, LINC02854, TCP1, OR2J3, EMC10,
TUBB2A, KCNH1, CRYGD, ZNF35, HOXD10, KCNK13, CACNA1E, PPEF1, TAF13, FBXO22, PRND, VSIG10, TTC22, HTR4, NOTCH4, CHRM2, ARHGAP28, OR2B6, ANP32D, FGF22, ESR1, ACOXL, SLC13A4, DUSP2, SMN2,
ZNF480, H1-5, GDAP1, SIRT4, CPSF4, KCNK7, MSR1, HTR7, EN2, SPO11, GALR3, OTUD7B, PCDHB8, HLCS, NEUROG3, ADGB, SOX30, CASR, OR10C1, NXPH3, P3H3, GUCA1B, AGBL3, CACNA1D, IKZF4,
PTTG2, KRT35, VWA7, GNAT1, FAM135A, GPR25, ZNF711, TREML2, GRM2, POLR1F, MYH4, ZNF749, ZNF460, IFNA5, OR1E1, TRIM46, TPBG, PLEKHH3, INVS, OR3A1, VPS50, AOC2, GEMIN8, KLHL18, KLHDC8A,
RIC3, UBQLN2, GRIK4, FKBP6, MYH13, KLK15, S100G, GRM5, H2BC4, PTK2B, SORCS3, PPP3R1, FGF16, ZNF407, NPC1L1, CFAP46, TLL2, UTF1, GNB3, KCNA10, TM4SF4, EFHD1, DNAJC17, FAM124B, TNR,
PKD2L2, KIR3DL3, OR1D4, LGI1, AGRP, HESX1, CALCRL, MOCS3, MYEF2, PHKG1, ATP1A2, MTNR1A, MEP1B, KCNN2, PRDM8, DNAI1, CDH12, GCNT4, MC3R, AP4M1, EPHA7, KIR2DS4, VCPIP1, YEATS2, LIM2,
CDKN2C, PPIL6, GPR173, ERN1, GEMIN7, LOC100996709, RFX2, ANKS1B, ZXDA, PDE6C, HLX, CCT8L2, AARSD1, SMPD3, OR12D2, TGFB3, NR4A3, COL4A6, EEF1A2, GML, CTNND2, SLC2A4, HSP90AB1, UFD1, ARHGAP25,
OR11A1, ADAM21, BMP10, TBR1, COL19A1, ZNF532, STC1, DDX25, RAMP2, ERG, ZNF79, THPO, PPP2CB, OMD, LHCGR, TMOD2, ADAM30, GPR68, ADRA1D, RAD21L1, ZFP2, ANO1, CRYGA, PAX4, CACNA1G

Decreased expression (498):
MSMO1, DDIT4, TM9SF3, PUF60, HSD17B11, CPNE3, HMGCS1, UQCR10, TARBP1, SNX6, KHDC4, OXA1L, DSG2, PSME1, SESN1, CDC25B, LBR, B4GAT1, CLTC, TOP2A, TRAPPC3, BASP1, INSIG1, MVP, HACD3,
TIMM9, ITGAE, UFM1, TIMP1, HMGCR, ADI1, CRTAP, FBXO34, TKT, NNT, NISCH, BLCAP, KIF14, NFKBIA, CASC3, ABCF3, ANKRD10, CD320, HEATR1, MOAP1, ASCC3, TCTA, TMEM187, CD58, COG2,
CSTF3, CD151, PFN1, GMPR2, LYPLA1, PRSS8, S100A4, FASTKD5, TSC22D3, LDHD, UBE3C, SACM1L, ARFIP2, SHOC2, TNIP1, NUP133, DCK, NEK7, NRIP1, ZDHHC4, NPDC1, IARS2, CHMP4B, NPC2, DERA,
CEBPA, CDKN1B, TMEM267, CDK1, IFIT5, NCOA4, ESD, TRAK2, PUM2, SREBF1, SEMA4D, PGAM4, TATDN2, PROS1, SKIC2, PIK3C2A, TUFM, LLGL2, PRCP, AKAP11, ZNF146, SYNE2, PRKCD, PTGES, COPB1,
OXCT1, SCRIB, TRIM44, STXBP1, NIPSNAP1, CHUK, TSPAN14, RPL36, TCEA2, XPO1, NFIL3, RETREG3, SLC50A1, MGAT4B, LGALS3BP, HACL2, PCCB, LGR4, ASAH1, LYPLA1-TCEA1, CANT1, MED13, AP5M1, WASHC4, CLPX,
HNRNPH2, CASP3, IDI1, DCP2, EXOC1, ORAI3, CMTR1, TTC19, EPS15, GLB1, TSNAX, GMFB, NOC3L, DENND2D, RBM47, GANAB, TMEM9B, PAIP1, TMCO1, YME1L1, NLRP2B, SULT1A2, PRKAG1, VPS26A, COG7,
PISD, SYPL1, IDH1, ACOT9, HSDL2, CD81, LETMD1, C1S, TXNRD1, SGMS1, SEC61A1, ZFC3H1, LPGAT1, POLR2L, GDE1, PARP4, ENTPD6, UQCRFS1, STUB1, XPNPEP1, SLC19A2, LZTS3, PGM1, ZBED5, RMDN1,
SNX2, C2CD5, ADH5, MRPS16, WFDC2, XPO6, ZNF451, UQCC1, TM2D1, DPP8, ATMIN, TOMM20, MYO5C, ANAPC1, COX6C, ARAP1, MINDY1, CYFIP2, PHKB, SLC29A2, USP14, TBC1D10C, SLK, NEDD8, TMEM126B,
NSMAF, EPRS1, CMTM6, ICE1, DHRS7, APPL1, ALG6, SPTSSA, GPX3, CHPF2, LOC128966570, SGPP1, SLC30A9, KRT14, ZZZ3, SLC46A3, INTS3, FASTKD3, TFB2M, MPHOSPH8, BTN3A2, ACTR10, GTPBP8, REEP5, ATP5MC3,
PTX3, COMMD8, WAPL, FXR2, ACSL3, SDCBP, CCNB1IP1, HELZ, NPY, NUCKS1, DPY19L4, ADIPOR2, MAVS, ABCB6, BNIP3L, YTHDF3, KIAA0232, IFITM2, NOP10, CAB39, EIF2AK2, TM9SF2, DMXL1, DHTKD1, ARL6IP5,
AFG3L2, AQP3, TRAPPC8, GALE, NAP1L4, PCNP, CCNG1, CST3, SPPL2A, ALG11, LOC128031832, SNX5, SCGB1D1, RBM23, CDC50A, SLC38A10, ATG9A, KDM1A, SNX17, RRAGA, HAUS4, UNC50, HERC6, SLC2A6, CDC42SE1,
NCKAP1, MYC, MDH1, NUDT15, SORL1, RPS4Y1, ELOVL6, BTN3A1, DDB2, CMPK1, PEPD, BAZ2B, TXNDC9, MBTPS1, PIP4K2B, MARCHF7, CCDC47, SUCLA2, GET1, SDR39U1, RPA3, VPS4B, RDH11, DHCR24, GGNBP2,
FNTA, GCC2, VMP1, ANXA7, SLC38A6, REPIN1, IFITM3, TBC1D4, PJA2, RALGAPB, TIPRL, DYNC1I2, DOLK, QPRT, CNIH1, SYNGR3, PLAC8, RTRAF, DNAJC13, EGLN2, FAM8A1, IDE, NELFB, TRIM16, ATRAID,
CD46, GGH, ZMYM4, BCL2L2, GIPC1, CRYL1, SLC52A2, ZBTB35, RPL22, BID, TSKU, SIGIRR, OXSR1, SPG21, LOC124908558, SP3, TM9SF4, KDM5D, VAMP7, ASPM, ARPC5, MAD2L1, MT2A, RALGDS, TNKS2,
KANSL1, POGK, FPGS, DYNC1H1, HINT1, NSMF, SLC37A4, GPD1L, SNUPN, BIRC3, DHX40, NARS1, SSNA1, HMGN4, ACTR1B, NAMPT, RPS29, PYROXD1, DENND10, GOLGA7, TFE3, METTL8, DAG1, GOLGB1, SKIC3,
CELF2, TRPC4AP, RER1, PGGHG, BTAF1, HDAC1, CRLF3, CCNC, HDHD3, HDAC2, DHX29, CTNNBIP1, TMEM41B, PRDX5, ARMCX5, ABCC4, CEP350, UBL3, PEF1, ANXA6, HGSNAT, MSRB1, TMOD3, GOLPH3L, ATF6,
AMDHD2, ANKRD27, FAM168B, PIGF, LRRC47, C1GALT1, TRIM6-TRIM34, CHCHD7, UBE4A, ACTMAP, MRPS7, IL6ST, TSPAN4, FGGY, PTP4A2, WDR6, UBXN2B, IPCEF1, CHMP7, AOX1, ELP5, CASP8, MRPS30, PCDHB16, CR2,
CCL19, RLIM, DLGAP5, SLC9A8, PSMA4, BZW1, CERS6, TM9SF1, FASTK, POLR2G, ZNF672, CAVIN2, GDF15, PRMT5, TMEM43, CUTC, RCN1, POMK, INTS14, USP33, TNFRSF10B, NMU, SREBF2, TMEM35B, MRPL12,
FASN, RPS27L, EPS8L2, TMED10, DCAF8, SUCLG2, PRPSAP2, SUPT16H, GABARAP, BCL11B, EAPP, NAA15, TRIAP1, ARFGAP2, SPINK5, MVD, TNFAIP8, CTBS, RNF220, TNPO1, AKAP10, DNAJC24, ZNF518A, IRAK1, PCBD1,
IL18, ZNF12, SLC22A5, GRN, C1RL, ZNF274, AAR2, ZNF106, CAPNS1, PRKX, TASOR, CCL13, CYTH1, SPG7, MTDH, PTCD3, CAND1, MMS19, SLC25A36, DVL2, TMEM106C, VPS45, PPP1CA
